Organism: Homo sapiens
Source: Enrichr library LINCS L1000 Chem Pert
Set type: genes differentially expressed after treatment with a drug or compound
Resource: https://clue.io/

Up-regulated or higher (50):
ADA, ADAM17, AK2, AKR1C3, AP1M2, ASB4, ATG9A, ATP2B1, B4GALT1, BAP1, BTF3, C2orf68, CCL18, CCR9, CD207, CFLAR, CHD5, CHD8, CIRBP, CLCN4, COG7, CREB3L1, CRX, DIDO1, DNAH3,
DOCK6, DPM3, EFR3B, EPB41L1, FERMT2, FRMPD1, G6PC2, GINS2, GYS1, H2BC5, H2BC8, HTT, IQGAP1, KCNMA1, LHCGR, LRRC15, MRPS16, MYDGF, PIN1, PKP3, SPAG4, TSKU, TSPAN6, WWC2, ZNF329

Down-regulated or lower (15):
ACTL7A ARHGAP35 ARID1A ART3 CASP1 CD69 CDK16 CDKN2D CEP104 CTNND1 ERG KLHL26 OGDH RPP38 XPNPEP1

Gene set: CPC006 SW620 6H-BRD-K14696368-10.0
